Set: Alpelisib_COLO 205
Species: Homo sapiens
Database: Harmonizome dataset Tahoe Therapeutics Tahoe 100M Perturbation Atlas
Description: Alpelisib perturbation in COLO 205 cell line (Tahoe Therapeutics)
Set type: drug perturbation
Association: gene-drug perturbation associations by differential expression of gene following drug perturbation
Measurement: gene expression by RNA-seq

Increased expression (100):
- LMO7 (LIM domain 7)
- DNAJC15 (DnaJ heat shock protein family (Hsp40) member C15)
- SPTBN1 (spectrin beta, non-erythrocytic 1)
- SMAD3 (SMAD family member 3)
- INTS6 (integrator complex subunit 6)
- EXT1 (exostosin glycosyltransferase 1)
- AKAP13 (A-kinase anchoring protein 13)
- ERN1 (endoplasmic reticulum to nucleus signaling 1)
- LRCH1 (leucine rich repeats and calponin homology domain containing 1)
- CHST11 (carbohydrate sulfotransferase 11)
- RNF213 (ring finger protein 213)
- GCLC (glutamate-cysteine ligase catalytic subunit)
- GULP1 (GULP PTB domain containing engulfment adaptor 1)
- SIPA1L2 (signal induced proliferation associated 1 like 2)
- MYO1E (myosin IE)
- DSCAM (DS cell adhesion molecule)
- CYP3A5 (cytochrome P450 family 3 subfamily A member 5)
- B4GALT5 (beta-1,4-galactosyltransferase 5)
- ANXA2 (annexin A2)
- MGAT5 (alpha-1,6-mannosylglycoprotein 6-beta-N-acetylglucosaminyltransferase)
- EFNB2 (ephrin B2)
- TJP1 (tight junction protein 1)
- RUNX1 (RUNX family transcription factor 1)
- ETV6 (ETS variant transcription factor 6)
- ELOF1 (elongation factor 1)
- HIVEP2 (HIVEP zinc finger 2)
- NFAT5 (nuclear factor of activated T cells 5)
- ZSWIM6 (zinc finger SWIM-type containing 6)
- YAP1 (Yes1 associated transcriptional regulator)
- PLSCR2 (phospholipid scramblase 2)
- FAT1 (FAT atypical cadherin 1)
- LPP (LIM domain containing preferred translocation partner in lipoma)
- SLC2A1 (solute carrier family 2 member 1)
- LCN2 (lipocalin 2)
- CTNNA1 (catenin alpha 1)
- KYNU (kynureninase)
- MYO5B (myosin VB)
- SNTB1 (syntrophin beta 1)
- ATXN1 (ataxin 1)
- SEPTIN9 (septin 9)
- MCU (mitochondrial calcium uniporter)
- HKDC1 (hexokinase domain containing 1)
- VCL (vinculin)
- ANKRD10 (ankyrin repeat domain 10)
- CATSPERB (catsper channel auxiliary subunit beta)
- HNRNPA2B1 (heterogeneous nuclear ribonucleoprotein A2/B1)
- SHB (SH2 domain containing adaptor protein B)
- DIP2B (DIP2 acetate--CoA ligase B (putative))
- ASPH (aspartate beta-hydroxylase)
- DST (dystonin)
- LURAP1L (leucine rich adaptor protein 1 like)
- DNAJC3 (DnaJ heat shock protein family (Hsp40) member C3)
- HCN1 (hyperpolarization activated cyclic nucleotide gated potassium channel 1)
- DPP4 (dipeptidyl peptidase 4)
- STK24 (serine/threonine kinase 24)
- ITGA2 (integrin subunit alpha 2)
- SIK3 (SIK family kinase 3)
- APLP2 (amyloid beta precursor like protein 2)
- VMP1 (vacuole membrane protein 1)
- TRIM2 (tripartite motif containing 2)
- UTRN (utrophin)
- FZR1 (fizzy and cell division cycle 20 related 1)
- TNFRSF21 (TNF receptor superfamily member 21)
- MBNL2 (muscleblind like splicing regulator 2)
- CEMIP (cell migration inducing hyaluronidase 1)
- SYNE2 (spectrin repeat containing nuclear envelope protein 2)
- APP (amyloid beta precursor protein)
- TOX3 (TOX high mobility group box family member 3)
- NEBL (nebulette)
- BTBD9 (BTB domain containing 9)
- PPP1R15A (protein phosphatase 1 regulatory subunit 15A)
- IMMP2L (inner mitochondrial membrane peptidase subunit 2)
- CTBP2 (C-terminal binding protein 2)
- ATP11A (ATPase phospholipid transporting 11A)
- CANX (calnexin)
- TMEM65 (transmembrane protein 65)
- MACC1 (MET transcriptional regulator MACC1)
- FNDC3B (fibronectin type III domain containing 3B)
- MAP3K5 (mitogen-activated protein kinase kinase kinase 5)
- MSI2 (musashi RNA binding protein 2)
- DDX5 (DEAD-box helicase 5)
- AFF1 (ALF transcription elongation factor 1)
- MAP7 (microtubule associated protein 7)
- ZHX2 (zinc fingers and homeoboxes 2)
- ZBTB20 (zinc finger and BTB domain containing 20)
- TEAD1 (TEA domain transcription factor 1)
- TMC5 (transmembrane channel like 5)
- SOD2 (superoxide dismutase 2)
- CRIM1 (cysteine rich transmembrane BMP regulator 1)
- NCEH1 (neutral cholesterol ester hydrolase 1)
- PDZD8 (PDZ domain containing 8)
- WWOX (WW domain containing oxidoreductase)
- FNIP2 (folliculin interacting protein 2)
- AFAP1L2 (actin filament associated protein 1 like 2)
- SPAG9 (sperm associated antigen 9)
- SQSTM1 (sequestosome 1)
- OAS3 (2'-5'-oligoadenylate synthetase 3)
- ARHGEF12 (Rho guanine nucleotide exchange factor 12)
- SERINC5 (serine incorporator 5)
- NABP1 (nucleic acid binding protein 1)

Decreased expression (100):
ZMYND8 TPT1 PTMA LYZ NDRG1 NPSR1 B2M HLA-B EGR1 TXNIP RPL35A GAPDH SCD TMSB10 FTL IFI27 PLA2G2A LOC102724023 SSH2 STAT1 EPSTI1 S100A6 IGFBP3 JUN RPL34
VDAC1 ITGA6 C6orf132 PARP4 ZKSCAN1 MUC20 RPS6 XAF1 NT5C3A IFI6 RPL7L1 EIF1 ZFP36L1 RHOBTB3 TAOK3 PATJ CTSD NPEPPS RRBP1 CSTB SLC38A1 WDR45B GNAS RNF149 MPHOSPH8
RPS19 HMGB1 ATF4 GCC2 DIAPH3 CST3 STAT3 PTEN LOC112694756 RPL37A KPNB1 RPS24 GNPDA1 APOL1 PTPRF PCK1 OASL HLA-E ANXA4 RBM25 LIMA1 ACTG1 ACBD3 ESRP1 ELF3
EPCAM MT2A PMP22 TMPRSS4 ABCA1 SMC4 GRIN2B TFRC NUCKS1 ASH1L IFITM3 CCNL1 RAB6A BRCA2 TFF3 PRSS3 PGK1 CSTPP1 ATP10B PTGR1 RPL23 CDC42SE2 PIAS1 SREBF2 UQCRB
